AM-92016
Homo sapiens, Enrichr library LINCS L1000 Chem Pert Consensus Sigs

Set type: genes differentially expressed after treatment with a drug or compound
Resource: https://maayanlab.cloud/sigcom-lincs/#/Download

Up-regulated or higher (249):
ABCA8, ACAN, ACAT2, ACSL3, ADAT1, ADH1B, ADH5, AEBP1, AK1, AKR1C1, AKR1C2, AMDHD2, AMIGO2, ANK2, ANXA4, ASCL1, ASPN, ASRGL1, ATP5F1E, ATP6V0B, ATP9A, AURKB, AVPI1, BAD, BEX3,
BGN, C7, CAMSAP2, CAVIN3, CCL21, CD36, CD52, CDC45, CDK2AP1, CENPE, CFD, CFH, CHAC1, CHP1, CLEC3B, COL16A1, COLEC11, COMP, CPM, CPNE3, CREB1, CRISPLD2, CTSD, CTSE, CXCL12,
CXCL2, CYP3A5, CYP51A1, DACT1, DAPK1, DCN, DDR2, DHCR24, DHCR7, DLC1, DLK1, DLX5, DNALI1, DOK5, DPYD, DPYSL2, DSP, DYRK3, ECM2, EFEMP1, ELF5, ENG, EPHA3, EPS8, ERG28,
F13A1, FABP4, FABP5, FADS1, FADS2, FAM117A, FASN, FBLN1, FBLN2, FBLN5, FDFT1, FDPS, FEZ1, FRZB, FST, FTH1, GAS1, GAS6, GLO1, GNAI2, GNG11, GPNMB, GPX4, GSTM3, GSTP1,
GULP1, HAS2, HMGCS1, HOXC6, HPGD, HS1BP3, HSD17B2, HSD17B7, ID1, ID4, IDI1, IL13RA2, IL1R1, INHBA, INSIG1, ISLR, ISYNA1, ITGAE, ITGBL1, KLF10, KLF5, LAMA2, LAPTM4B, LDLR, LEPR,
LGR4, LIPA, LMCD1, LSM5, LSS, LTBP1, LTBP2, LUM, LXN, LY6E, MAF, MAGEA12, MAGEA3, MAGEA6, MAGED1, MAP7, MCUB, MDFIC, ME1, MFAP2, MFAP3L, MFAP5, MGLL, MIA, MICAL2,
MKNK2, MLF1, MME, MOK, MOXD1, MSLN, MSMO1, MX1, MXRA7, MXRA8, MYH10, MYH11, NOTCH1, NPIPB3, NR3C1, NSG1, NT5DC2, NT5E, OLFML3, PAFAH1B3, PAM, PAPSS2, PCOLCE, PDCD4, PDGFRA,
PELI1, PIK3CA, PLEC, PLK1, PNPLA3, POLD4, POLE2, POLR2L, POPDC3, PPP1CB, PRELP, PRKAR2B, PSMA7, PTGIS, PTX3, QPCT, QPRT, RAB25, RASGRP3, RBP1, RND3, RNF144A, ROPN1B, RPA3, RRP12,
SCARB1, SCD, SCGB1D2, SCGB2A1, SDC1, SERPINA5, SERPINE2, SFRP1, SKAP2, SLC25A1, SLC26A2, SLC38A2, SLC5A6, SLIT2, SLIT3, SNAI2, SNX7, SORBS2, SPRED2, SQLE, SRPX, STXBP1, SYNE2, TAX1BP3, TCF7L1,
TFF3, TFPI, TFRC, TGFB1, THBS2, TIAM1, TIMP1, TM4SF20, TM4SF4, TMEM14B, TOB1, TP53I3, TPPP3, TPSAB1, TPSB2, TRIM2, TWF2, UBE2D3, VDR, VEGFC, WASF3, WDTC1, ZC2HC1A, ZNF652

Down-regulated or lower (248):
ABCG2, ACBD3, ACD, ACTC1, ADAM10, AK4, AKAP1, ALDH3A1, ALDH5A1, AMACR, AMT, ANXA1, APBA2, APOC2, ARHGDIB, ARID4B, ARPP19, ATP11B, AUH, AZU1, B4GALT5, BAG3, BASP1, BIRC3, BMP4,
BRCC3, BTN3A1, BTN3A2, BTN3A3, CANX, CCDC47, CCL4, CCN1, CCR7, CCT3, CD9, CDH1, CEACAM6, CEBPD, CFB, CHST15, CIAO3, CLDN10, CLDN4, CLK4, CLU, COCH, COL1A2, COL4A5, COLGALT2,
COPS7A, CORO1A, CP, CPD, CRABP2, CRISP3, CRYAB, CRYZL1, CSGALNACT1, CST5, CST7, CSTA, CTNND1, CTSC, CTSW, CXCL10, CXCL13, CXCR4, DAP3, DEFB1, DEGS1, DENND2D, DOCK10, DUSP3, EGR1,
EGR2, EMC2, ENPP4, ENTPD1, EPHB2, F3, FADD, FAIM2, FKBP11, FN1, GABARAPL1, GADD45A, GALNT14, GALNT7, GANAB, GBP1, GBP2, GCLC, GJA1, GLCE, GLIPR1, GLUD2, GNAQ, GNLY, GPC4,
GPER1, GPI, GRB7, GRIA2, GSR, GZMA, GZMB, GZMH, GZMK, HBEGF, HK2, HLA-B, HLA-C, HLA-DQA1, HLA-F, HSPD1, HUWE1, IDO1, IGBP1, IGF2BP3, IL1RN, IL2RB, KLK6, KLRC3, KLRK1,
KMO, KPNA4, KRT13, KRT14, KRT15, KRT17, KRT18, KRT5, KRT6A, KYNU, L1TD1, LAIR1, LCP2, LRIG1, LYN, LYST, MAGED2, MAL, MAX, MCTS1, MMP12, MPZL2, MT1E, NCKAP1L, NDRG1,
NDUFA1, NEBL, NFE2L3, NFIL3, NKG7, NOP16, NOX4, NRN1, NTRK2, NVL, OLFM1, OLR1, P4HTM, PCCA, PCCB, PCP4, PDHA1, PDZK1IP1, PFKP, PGAP3, PGM1, PHLDA1, PI3, PIGB, PIP,
PLK2, PLOD2, PLPP1, PMAIP1, PON2, PRF1, PRKCB, PRKCQ, PRUNE2, PSAT1, PSMB8, PSMB9, PSMD4, RAD23B, RARRES1, RBM34, REEP5, RGS4, RMND1, RNASET2, RNF167, RRP8, S100A2, S100A7, S100A8,
S100A9, SCEL, SCG5, SCNN1A, SELE, SERPINA1, SERPINB2, SERPINB4, SERPINI1, SLC27A2, SLC2A3, SLC4A4, SLPI, SNAP25, SPATS2L, SPRR2B, SPRR3, TACSTD2, TAP1, TBC1D9B, TCTA, THSD7A, TIGAR, TM4SF1, TMED9,
TMEM45A, TMPRSS11E, TMT1A, TNFRSF9, TNFSF10, TOMM20, TOMM70, TPD52, TRAPPC2, TUBB6, UBE3C, UPF3B, UTP14A, VDAC1, VEGFA, VLDLR, VSNL1, WSB1, XBP1, YBX3, ZHX2, ZNF107, ZYX
